Organism: Homo sapiens
Source: Harmonizome dataset Tahoe Therapeutics Tahoe 100M Perturbation Atlas
Set type: drug perturbation
Association: gene-drug perturbation associations by differential expression of gene following drug perturbation
Measurement: gene expression by RNA-seq

Increased expression (100):
PABPC1, HSPA5, NPM1, NAMPT, HSP90B1, ASPH, HSP90AB1, RNF145, YWHAZ, CCNL1, RBM39, FXR1, MARCHF6, MAP4K5, CALM2, FAM13A, BHLHE40, DHX15, HIF1A, MAL2, HNRNPA2B1, EPS8, CANX, HMGB2, KMT2E,
DYRK1A, ELL2, ITGB1, TPM3, NCKAP1, CTNNB1, TOP1, TFG, SPAG9, SLC38A1, FNDC3B, CALR, MATR3, ZNF292, RAD21, PAPOLA, USP3, TBL1XR1, DCBLD2, WAC, PPP2R2A, MBNL1, MSMO1, APLP2, DSCAM,
DHX9, CTNNA1, NUCKS1, PGK1, RLF, RBPJ, HNRNPU, UBA6, ATP1B1, GARS1, TMSB4X, RYBP, KDM6A, SSBP2, RTN4, SET, TOP2A, ERRFI1, NUP58, SMG7, TNPO1, ANXA5, BIRC3, PTK2, ADAM9,
YTHDC1, UBC, TSC22D2, ATP13A3, PDIA6, QKI, UBR5, NAP1L1, ERO1A, ECT2, TRA2A, ACSL3, AHNAK, FAM3C, SLMAP, IL6ST, HNRNPA1, PUM1, HNRNPDL, FN1, PTPN12, LRRFIP2, ZNF207, CDC73, KDM3A

Decreased expression (100):
- GAPDH (glyceraldehyde-3-phosphate dehydrogenase)
- FTL (ferritin light chain)
- SAMD4A (sterile alpha motif domain containing 4A)
- ITGA2 (integrin subunit alpha 2)
- TMSB10 (thymosin beta 10)
- ACTG1 (actin gamma 1)
- EXT1 (exostosin glycosyltransferase 1)
- EFNA5 (ephrin A5)
- IFI27 (interferon alpha inducible protein 27)
- LIMCH1 (LIM and calponin homology domains 1)
- NDRG1 (N-myc downstream regulated 1)
- FBXO32 (F-box protein 32)
- ISG15 (ISG15 ubiquitin like modifier)
- ZSWIM6 (zinc finger SWIM-type containing 6)
- IGFBP3 (insulin like growth factor binding protein 3)
- PARP14 (poly(ADP-ribose) polymerase family member 14)
- RPLP1 (ribosomal protein lateral stalk subunit P1)
- IFI16 (interferon gamma inducible protein 16)
- NAV2 (neuron navigator 2)
- SOX4 (SRY-box transcription factor 4)
- RNF213 (ring finger protein 213)
- HLA-B (major histocompatibility complex, class I, B)
- RPL34 (ribosomal protein L34)
- IFI6 (interferon alpha inducible protein 6)
- RPS19 (ribosomal protein S19)
- IFITM3 (interferon induced transmembrane protein 3)
- IFITM1 (interferon induced transmembrane protein 1)
- LPP (LIM domain containing preferred translocation partner in lipoma)
- RPLP2 (ribosomal protein lateral stalk subunit P2)
- DDX60 (DExD/H-box helicase 60)
- ARHGEF3 (Rho guanine nucleotide exchange factor 3)
- RPL35A (ribosomal protein L35a)
- MYO1E (myosin IE)
- GOLGB1 (golgin B1)
- MX2 (MX dynamin like GTPase 2)
- ETV6 (ETS variant transcription factor 6)
- RBM47 (RNA binding motif protein 47)
- TIMP2 (TIMP metallopeptidase inhibitor 2)
- FNIP1 (folliculin interacting protein 1)
- RPL9 (ribosomal protein L9)
- DDX60L (DExD/H-box 60 like)
- EIF2AK2 (eukaryotic translation initiation factor 2 alpha kinase 2)
- LOC112694756 (uncharaterized LOC112694756)
- RAD51B (RAD51 paralog B)
- SAMD12 (sterile alpha motif domain containing 12)
- RIGI (RNA sensor RIG-I)
- STAT1 (signal transducer and activator of transcription 1)
- ATXN1 (ataxin 1)
- RPL23 (ribosomal protein L23)
- RAB11FIP1 (RAB11 family interacting protein 1)
- FBXO34 (F-box protein 34)
- MX1 (MX dynamin like GTPase 1)
- TPT1 (tumor protein, translationally-controlled 1)
- PLSCR1 (phospholipid scramblase 1)
- RPS16 (ribosomal protein S16)
- IFIT3 (interferon induced protein with tetratricopeptide repeats 3)
- SMAD3 (SMAD family member 3)
- CSTB (cystatin B)
- MICAL3 (microtubule associated monooxygenase, calponin and LIM domain containing 3)
- ARHGAP20 (Rho GTPase activating protein 20)
- GPRC5A (G protein-coupled receptor class C group 5 member A)
- ZBTB20 (zinc finger and BTB domain containing 20)
- PPP2R3A (protein phosphatase 2 regulatory subunit B''alpha)
- RPL28 (ribosomal protein L28)
- PLEC (plectin)
- RPS13 (ribosomal protein S13)
- RRBP1 (ribosome binding protein 1)
- VCL (vinculin)
- RPL37 (ribosomal protein L37)
- SMURF1 (SMAD specific E3 ubiquitin protein ligase 1)
- RPL37A (ribosomal protein L37a)
- RPS29 (ribosomal protein S29)
- NF1 (neurofibromin 1)
- RPL30 (ribosomal protein L30)
- ITGA3 (integrin subunit alpha 3)
- LAMB3 (laminin subunit beta 3)
- LMO7 (LIM domain 7)
- TXNIP (thioredoxin interacting protein)
- PLOD2 (procollagen-lysine,2-oxoglutarate 5-dioxygenase 2)
- FHIT (fragile histidine triad diadenosine triphosphatase)
- BPTF (bromodomain PHD finger transcription factor)
- INPP4B (inositol polyphosphate-4-phosphatase type II B)
- HMGA1 (high mobility group AT-hook 1)
- GNAS (GNAS complex locus)
- HLA-A (major histocompatibility complex, class I, A)
- AGAP1 (ArfGAP with GTPase domain, ankyrin repeat and PH domain 1)
- BLZF1 (basic leucine zipper nuclear factor 1)
- HLA-E (major histocompatibility complex, class I, E)
- MACC1 (MET transcriptional regulator MACC1)
- S100A10 (S100 calcium binding protein A10)
- CASK (calcium/calmodulin dependent serine protein kinase)
- OAS3 (2'-5'-oligoadenylate synthetase 3)
- TNFRSF21 (TNF receptor superfamily member 21)
- TTC3 (tetratricopeptide repeat domain 3)
- RPL19 (ribosomal protein L19)
- RAB7A (RAB7A, member RAS oncogene family)
- RPL35 (ribosomal protein L35)
- SP100 (SP100 nuclear body protein)
- COXFA4L3 (cytochrome c oxidase associated subunit FA4L3)
- RPL36 (ribosomal protein L36)

Gene set: Phenylephrine (hydrochloride)_NCI-H2347
Phenylephrine (hydrochloride) perturbation in NCI-H2347 cell line (Tahoe Therapeutics)
